Organism: Rattus norvegicus
Source: Enrichr library SysMyo Muscle Gene Sets
Set type: genes differentially expressed in disease samples or models against controls
Resource: http://sys-myo.rhcloud.com/

Down-regulated or lower (94):
- Acsf3 (acyl-CoA synthetase family member 3)
- Actc1 (actin, alpha, cardiac muscle 1)
- Akap12 (A-kinase anchoring protein 12)
- Angptl2 (angiopoietin-like 2)
- Arfrp1 (ARF related protein 1)
- Asap1 (ArfGAP with SH3 domain, ankyrin repeat and PH domain 1)
- Brf2 (BRF2 general transcription factor 3B subunit)
- Cacna2d3 (calcium voltage-gated channel auxiliary subunit alpha2delta 3)
- Col3a1 (collagen type III alpha 1 chain)
- Col5a1 (collagen type V alpha 1 chain)
- Cpa1 (carboxypeptidase A1)
- Crlf1 (cytokine receptor-like factor 1)
- Cyb5a (cytochrome b5 type A)
- Cyba (cytochrome b-245 alpha chain)
- D3ZY66
- D4A301
- Dbp (D-box binding PAR bZIP transcription factor)
- Dennd10 (DENN domain containing 10)
- Dgkz (diacylglycerol kinase zeta)
- Dis3l2 (DIS3-like 3'-5' exoribonuclease 2)
- Dpysl3 (dihydropyrimidinase-like 3)
- Dynll1 (dynein light chain LC8-type 1)
- F13a1 (coagulation factor XIII A1 chain)
- F1LQE4
- F1LS07
- Fam111a (FAM111 trypsin like peptidase A)
- Gas7 (growth arrest specific 7)
- Ggcx (gamma-glutamyl carboxylase)
- Ggh (gamma-glutamyl hydrolase)
- Gipc1 (GIPC PDZ domain containing family, member 1)
- H4c14 (H4 clustered histone 14)
- HIST1H4B
- Hexb (hexosaminidase subunit beta)
- H4c1 (H4 clustered histone 1)
- HIST2H4ATECPR1
- Icam2 (intercellular adhesion molecule 2)
- Id3 (inhibitor of DNA binding 3)
- Idi1 (isopentenyl-diphosphate delta isomerase 1)
- Igfbp5 (insulin-like growth factor binding protein 5)
- Itgbl1 (integrin subunit beta like 1)
- Kcna5 (potassium voltage-gated channel subfamily A member 5)
- LEG8
- H4cl3 (histone H4C like 3)
- LOC100361076
- H4cl1 (histone H4C like 1)
- LOC679983
- LOC684745
- Lrrfip2 (LRR binding FLII interacting protein 2)
- Lxn (latexin)
- Mapk1 (mitogen activated protein kinase 1)
- Marcks (myristoylated alanine rich protein kinase C substrate)
- Marcksl1 (MARCKS-like 1)
- Meox2 (mesenchyme homeobox 2)
- Mgp (matrix Gla protein)
- Mid1ip1 (MID1 interacting protein 1)
- Myh9 (myosin, heavy chain 9)
- Myog (myogenin)
- Nid2 (nidogen 2)
- P2rx6 (purinergic receptor P2X 6)
- Pclaf (PCNA clamp associated factor)
- Plod3 (procollagen-lysine, 2-oxoglutarate 5-dioxygenase 3)
- Prkch (protein kinase C, eta)
- Ptn (pleiotrophin)
- Pygb (glycogen phosphorylase B)
- Rarres2 (retinoic acid receptor responder 2)
- Tpgs2 (tubulin polyglutamylase complex subunit 2)
- Bpifa5 (BPI fold containing family A, member 5)
- Mat2al1 (methionine adenosyltransferase 2A like 1)
- RGD1562378
- Shb (SH2 domain containing adaptor protein B)
- Ruvbl2 (RuvB-like AAA ATPase 2)
- S100a11 (S100 calcium binding protein A11)
- Scarb1 (scavenger receptor class B, member 1)
- Septin8 (septin 8)
- Serpine2 (serpin family E member 2)
- Serpinh1 (serpin family H member 1)
- Sgsm3 (small G protein signaling modulator 3)
- Sh3bgrl (SH3 domain binding glutamate rich protein like)
- Slc46a3 (solute carrier family 46, member 3)
- Sp100 (SP100 nuclear body protein)
- Sparc (secreted protein acidic and cysteine rich)
- Ssr1 (signal sequence receptor subunit 1)
- Syn2 (synapsin II)
- Tagln (transgelin)
- Tax1bp3 (Tax1 binding protein 3)
- Tbc1d7 (TBC1 domain family, member 7)
- Tcf3 (transcription factor 3)
- Tgfb3 (transforming growth factor, beta 3)
- Top2a (DNA topoisomerase II alpha)
- Tpm3 (tropomyosin 3)
- Trib2 (tribbles pseudokinase 2)
- Trim35 (tripartite motif-containing 35)
- Vezf1 (vascular endothelial zinc finger 1)
- ZNF213RGS5

Gene set: MGS78 Rat gastrocnemius space flight v untreated PMID 14715702
Study: PMID:14715702
